Gene list: HD Grade 2 Markers In Human Frontal Lobe BA4 (HG-U133A) GSE3790
Species: Homo sapiens
Database: Enrichr library HDSigDB Human 2021
Study: GSE3790
Set type: gene signatures collected for Huntington's disease research
Resource: https://www.hdinhd.org/

Genes (447):
ACKR3, ACLY, ACTB, ACTR10, ACTR1A, ADAM23, ADGRA3, ADIPOR2, AGT, AHCYL1, AHNAK, AHNAK2, AK4, AK4P3, ALDH1L1, ALDH6A1, AP2B1, APLP2, APOE, AQP1, AQP4, ARF1, ARHGDIA, ARHGEF4, ARHGEF9,
ARL1, ARL4C, ARPC4, ARPP19, ASCL1, ATP1A2, ATP2B2, ATP5F1B, ATP5MC3, ATP6AP2, ATP6V0A1, ATP6V0D1, ATP6V1A, ATP6V1B2, ATP6V1C1, ATRNL1, AZGP1, AZIN1, B3GALNT1, B4GALT6, BAG3, BAZ2B, BBOX1, BCAS2, BCL2,
BCL6, BDH2, BNIP3, BTG1, C4A, C4B, C4B_2, CABP1, CALM1, CALM3, CAMKK2, CAPN2, CCKBR, CCT2, CD44, CDC42, CDH12, CDR1, CEP350, CHGB, CHI3L1, CHP1, CIRBP, CITED2, CLCN4,
CLK1, CLMN, CNTN1, COL9A3, COPA, COPS8, CPD, CPLX2, CRH, CSRP1, CX3CR1, CXCR4, CYP26B1, CYRIA, DCLK1, DDIT4, DHCR7, DHRS11, DLAT, DLD, DLG1, DLG3, DLGAP1, DMXL2, DNAJB1,
DNAJB6, DNM1L, DPY19L1, DSTN, DUSP3, DUSP6, DYNC1I1, EDNRB, EFEMP1, EFHD1, EGFR, EGR1, EMP3, EMX2, ENSA, EPB41L3, EPHX1, ERBIN, ETNPPL, ETV1, EZR, FAM107A, FARSA, FAT1, FBXO9,
FBXW11, FERMT2, FGF12, FGF14, FGF2, FGF9, FHL1, FLCN, FOLH1, FOLH1B, FOXP1, G3BP1, G3BP2, GABARAPL1, GABARAPL3, GABRD, GABRG2, GAD1, GAS7, GDAP1, GDE1, GDI2, GEM, GFAP, GHITM,
GJA1, GLRB, GLS, GMFB, GMNN, GNB1, GNB5, GOT1, GRAMD2B, GRIN2A, GRSF1, GUCY1B1, HACD3, HBS1L, HEPH, HIVEP2, HMGCS1, HNRNPA0, HSP90B1, HSP90B2P, HSPA1A, HSPA8, HSPB1, HTR2A, ID4,
IDH3A, IDS, IFITM2, IFITM3, IFRD1, IGFBP2, IL17RB, INPP4A, ISCA1, ITFG1, ITGB4, ITPKB, ITPR1, JMJD6, JPH3, KCNAB1, KCNAB2, KCNJ2, KCNK1, KCNN3, KIAA0930, KIFAP3, KLC1, KTN1, LAMP2,
LANCL1, LAPTM4B, LDLRAD4, LGALS8, LGR5, LHX2, LPL, LRP4, LRPPRC, LYRM9, MACROH2A1, MAFF, MAG, MAP1B, MAP2, MAP2K4, MAPK1, MAPK8IP1, MAPK9, MBNL2, MDH2, MEF2C, MFN2, MFSD6, MID1,
MID1IP1, MKNK2, MLC1, MOG, MSANTD3-TMEFF1, MT1X, MT2A, MT3, MTMR1, MYBPC1, MYO10, MYOT, NAPG, NCALD, NDRG3, NEFL, NFKBIA, NNT, NOTCH2, NR1D2, NR2E1, NRCAM, NREP, NRIP3, NRN1,
NRXN1, NSG1, NTRK2, NUDT21, NUDT4, NUPR1, OTUB1, PAFAH1B1, PAK1, PALLD, PAPOLA, PAX6, PBXIP1, PCDHGA10, PCDHGA11, PCDHGA12, PCDHGA3, PCDHGA5, PCDHGA6, PCMT1, PCP4, PCSK1, PDE4DIP, PDLIM5, PEDS1,
PEDS1-UBE2V1, PEG10, PEG3, PGK1, PGRMC1, PICALM, PIEZO2, PITPNA, PLCL2, PLOD2, PLPP3, PLSCR4, PLTP, PNISR, PON2, PPM1E, PPP1R2, PPP1R2B, PPP1R2P1, PRDX6, PREPL, PRKAR1A, PRMT8, PRNP, PRP4K,
PRPS1, PRUNE2, PSAP, PSEN1, PTBP1, PTCH1, PTP4A1, PTPRD, PTPRN2, PVALB, RAB13, RAB14, RAB31, RAB5A, RAB6A, RAB6B, RAB6C, RAB6D, RALGDS, RANBP9, RAP2A, RAP2B, RASGRF1, RBFOX2, RBM3,
REEP5, RGCC, RGS4, RGS5, RHOBTB3, RNF14, RSRP1, RTCA, SAFB2, SASH1, SCAMP1, SCARB2, SCD, SCG3, SCN2B, SCN8A, SDC2, SDC4, SELENOT, SEZ6L2, SGK1, SH3GLB2, SIRT1, SKP1, SLC14A1,
SLC17A7, SLC1A3, SLC25A3, SLC25A32, SLC25A46, SLC38A2, SLC5A3, SLC7A11, SLC8A1, SLCO4A1, SMARCA2, SMYD2, SNAP25, SNRPN, SNURF, SORT1, SOX2, SOX9, SPCS1, SPOCK2, SPON1, SPTBN1, SRP72, SRPK2, SRPRA,
SRSF3, SRSF7, SSPN, SST, STAG2, STMN3, STOM, SUCLA2, SYN2, SYNCRIP, SYNJ1, SYT1, TAC1, TAF9B, TAX1BP3, TBL1X, TBL1Y, TCF7L2, TIMM17A, TIMM23, TIMM23B, TM6SF1, TM9SF4, TMEFF1, TMEM14B,
TMEM14C, TMEM14DP, TMEM14EP, TMEM151B, TMEM176B, TMEM230, TMEM47, TMT1A, TNPO1, TNS3, TOB1, TOB2, TOLLIP, TOMM70, TP53BP2, TPD52L1, TRA2A, TRIM23, TTC3, TUBB2A, TUBB2B, TUBB3, TUSC3, TXNDC9, UBE2N,
UBE2NL, UBXN4, UGP2, UQCRC2, USP9Y, VAMP1, VCAN, VDAC1, VMP1, VSNL1, WARS1, WFS1, YIPF5, YWHAE, YWHAZ, ZBTB18, ZBTB20, ZC3HAV1, ZFAND5, ZFP36L1, ZMYND8, ZNF652
